# GSE95077_5_v_0_amiloride_human

Organism: Homo sapiens
Source: Harmonizome dataset RummaGEO Drug Perturbation Signatures
Set type: drug perturbation
Association: gene-drug perturbation associations by differential expression of gene following drug perturbation
Measurement: gene expression by RNA-seq

bm dm disease multiple myeloma cell line kms 12 treated untreated (dmso) vs bm tg disease multiple myeloma cell line kms 12 treated tg003 0.4 mm 24h kms12 (RummaGEO, )

Increased expression (150):
MSL3, C6orf163, CASP8AP2, ZNF776, MCM9, HECTD2, TMEM91, TMEM38A, MUC20, ZNF726, TMPPE, AP3B2, UBA7, BCAT1, SLC9A8, ERV3-1, ZNF512, IQCK, CCHCR1, TAS2R5, TOP3B, SLC2A13, SRD5A3, TRIM38, NIPSNAP3B,
RBSN, AMDHD1, FMC1-LUC7L2, EFHC1, CLDN5, RALGPS1, TMEM254, UTP14C, ZBTB37, NR1H3, HSPA12A, RABL2A, H2BC21, ALAD, DCAKD, TRIM68, ARSK, LRRIQ3, SPTLC2, CCDC102B, ACAD10, PIGX, TTC21A, PROC, VAMP4,
ZNF589, BBOF1, ABTB1, ACRBP, ZNF862, IRF9, SF1, SANBR, STAU2, RTN3, SMARCE1, C15orf40, EXTL2, DNHD1, TRIM73, SMG5, DRP2, LPGAT1, IFT22, TPM1, RIPK1, CENPU, CLDN15, FANCL, SCART1,
C11orf71, RSPH3, PPP1R3E, NIPSNAP3A, FUBP1, CNPY4, RNF39, SAXO2, CEP89, EFCAB12, PRKRIP1, TMEM169, ACYP1, NPIPB7, MYEOV, DHFR, ACSF2, ZNF730, TMEM221, CNDP1, RPL41, TEX261, CCDC17, PEX26, BEND6,
WNK4, PTGR2, PKIA, AP4S1, FGD6, ZFP14, ZNF197, LANCL1, COLEC11, MEA1, TSPYL2, ATP13A4, KLHL6, SLC5A2, EPHX1, WDR72, CDC7, SYT9-AS1, POLK, C1QTNF6, CYP17A1, WIPF2, PCBP3, NIPAL2, TUBGCP4,
RHOH, ZNF713, TMEM106B, TMSB15C, AP3S2, NDRG3, PSMC3IP, KCTD7, BRD3, PATL2, CDKL1, AMACR, TCAF1, BRCA2, BOD1L1, CX3CR1, IDNK, RAB9B, NMNAT1, SPIN4, CFHR3, KHDC1, CTBS, C6orf89, C20orf204

Decreased expression (485):
VPS26B, UTP6, PSME3, GDPD5, IDH3A, KDM3B, HERPUD1, PPP1CC, PCF11, ERH, SNAI1, UBE2C, C11orf24, IL21R, PDCD4, SMYD3, AHSA1, ENO1, DHX33, RTF1, CCR2, H2BC6, TNFRSF12A, L1CAM, LIMA1,
AQP3, GANC, NHERF1, NDUFV1, BHLHE41, IL2RB, CD44, SLC25A39, CCT6A, L3MBTL2, TOP2B, EXOC2, HSP90B1, DNMT3B, GTSE1, CRYBB1, PSME1, TM7SF2, CSF2RB, NAA10, CLIC4, MYC, PKM, FKBP4, SFXN3,
HSPA5, EIF4A1, DNAJC30, DCUN1D5, ITGB7, TRERF1, TMEM119, SCARB1, LSP1, KDELR1, PTPN6, TSR1, SNF8, ZNF583, BZW2, ANAPC5, WDR12, GOLIM4, EEF1B2, HOOK2, IFNAR2, MPC1, SCN1B, PRC1, ARHGAP9,
TBC1D14, FAM117B, MAN2B1, MYDGF, PEBP1, CLCN2, LTV1, XBP1, CYFIP1, CLINT1, VDR, ZNF883, SRGN, WNK1, CBX3, MLC1, KNSTRN, TSPAN32, PLOD3, CCDC69, BUB1, GDF7, SURF4, SLC2A5, CD151,
TMBIM4, FKBP2, ARHGAP11A, CHID1, CLPTM1L, ADNP, CAMKK2, PRKCD, CDK5, CDR2, KCNQ1, UQCRQ, NME1, TMEM214, RRP1B, CTSA, NT5C1A, CCNA2, HYOU1, PIGN, YWHAH, LPXN, PLCB2, MPHOSPH10, PSMD3,
GDF11, FCHSD2, CD300A, TMEM200A, TNS3, TXNDC5, SLC39A14, DDN, SASH3, ACAA1, PSMD14, HSD17B10, NUP42, IFI16, TRIB1, SET, CERCAM, ZBED4, TMEM14C, COMMD3-BMI1, PSEN2, EPB41L1, PITPNB, CHDH, TBKBP1,
SLA2, ELFN2, NCOA4, GALE, ANXA7, VAMP8, EDEM1, FOXRED2, CRLS1, VSTM2L, ACY1, TSHZ2, KPNA2, TTYH2, TPGS2, ABCA3, PLD4, MCAM, NPR2, ENTREP3, SLC38A1, CXCL16, BAK1, KIF21B, CCNB2,
C2CD4A, TP53RK, NLRC5, CIB1, TAF9B, FTSJ1, MEI1, POLR3E, PPTC7, SLC37A2, ST3GAL1, WDR82, SUCLG2, TNFRSF17, TARBP1, MAPK13, HOMER2, FERRY3, PKN2, INTS13, PRKD3, PTPRA, USP7, RACGAP1, ABCF2,
COMMD3, MORF4L1, CLU, TPST2, MCMBP, NUDT3, NR1D1, BUD23, EFNA3, NECTIN1, PALD1, EBNA1BP2, SIK3, MEMO1, RRBP1, PARVB, DKC1, SLC38A5, OPN3, PSMC6, PDHB, DDX56, ADA, C12orf75, CDKN3,
SLC25A12, RAC2, PPIB, DCPS, CHI3L1, SARM1, PSMA6, PIM2, EPOP, EIF3J, PGAM4, NAV1, ID2, VPS41, KCNA3, TIMM23B, SEPTIN6, MVB12A, DOK2, RHEX, SYNGR2, TRAPPC9, SEMA4A, BCR, NOP16,
TMSB4X, COX5A, ASCC3, TRAM2, MARS2, GPD1L, SEC61B, BMP8B, LAP3, B4GAT1, ANXA11, IRF4, SLC6A20, MDK, ARPC2, PLK1, PRELID1, TOR3A, ZMYND8, GTF3A, ACTL8, EIF6, PSMD4, KDELR3, SDC1,
NPM3, SLC12A7, PHGDH, MFNG, MAPKAPK3, POU2AF1, PRR11, ASL, MYO1F, MSRB1, RAB3A, PITRM1, NDUFA10, APOBEC3C, HNRNPDL, TOMM70, ADAM15, UTP18, SERBP1, GSTP1, DNAJC5, HAGH, AKR1B1, USP32, ESYT1,
RNF103-CHMP3, ANGEL1, SKIC8, ITM2C, TXNDC11, NDUFV2, SPATA31H1, SHISA7, COX11, ADSS2, PMEPA1, KRT8, TOX4, CTSC, RAN, MTHFD1L, CDC20, MREG, APEH, TMEM178B, SMAP2, ARIH2, GAPDH, ATRIP, PRICKLE1,
ARHGAP23, ESF1, ATRN, SLC2A1, RAB34, STK17B, KIF4A, UBE3C, PAK1IP1, DDX19A, AP2M1, PRDM1, PDE9A, PNO1, GCN1, SERPINH1, TMEM43, SLC20A2, SHC1, SRXN1, EIF3C, ARHGEF3, FRAT1, TRPC4AP, STK26,
COPZ2, CAPN2, IL12A, TIMM8B, UBR5, ARF3, USP15, COPS3, RPN2, CCNB1, SGK1, TENT5C, SEPTIN3, ACLY, SACK1D, RNF5, CFDP1, PSMD12, BRD9, CNBP, TMEM132A, TMEM131, ETF1, IFI30, SNTA1,
RASGRP4, AHCY, GEMIN4, CHCHD6, POLR1B, PDCD2L, HNRNPK, CASP6, RBM3, BUB1B, QPCT, FAH, ELOA, RAB42, DDX18, NIBAN2, PTK2B, DMKN, ABCC1, TUBA1C, OSGEP, STXBP5, KIAA0930, TRAP1, UBIAD1,
MSN, MANF, ATXN10, CPNE2, ACTR3, TRMT10C, CYTH4, CKAP4, BLMH, CCT7, FKBP11, BTBD1, WEE1, NIT2, EIF4G2, GLRX3, AFF1, YARS2, PRKG1, PRMT9, SPINT1, APOBEC3G, TKT, PLCG2, WDR3,
SAE1, VARS1, FARSB, LCP2, AMMECR1, PALM2AKAP2, GMDS, PPP3CA, AKIRIN2, DONSON, ARHGEF17, KIF23, EHD4, WIPF1, SLC7A6, PABPC4, SARDH, FIBP, CENPA, EPS8L2, PHB1, DCAF4, ARHGDIB, FMNL1, GSPT1,
LCN10, KLF13, SCFD2, PSMA5, CAMK1, ZPR1, CPSF4, TMEM150A, SMKR1, WDR43, DUSP5, VPS36, TFB2M, RAB40B, GPRC5C, GM2A, TXN2, IDE, APLP1, IFITM2, RASAL1, SLC25A21, TRAK1, CANX, IFITM1,
ABCE1, ASF1A, DLAT, PCGF2, SLC1A4, UTP14A, DHRSX, BLNK, EEF1AKMT4, LPCAT3

Study: GSE95077
Link: https://rummageo.com/term-search?q=GSE95077
